CPC019 HEPG2 6H-BRD-K50204028-10.0
Homo sapiens, Enrichr library LINCS L1000 Chem Pert

Set type: genes differentially expressed after treatment with a drug or compound
Resource: https://clue.io/

Up-regulated or higher (64):
ACSBG1, ADRA1A, AHNAK, ALDOB, AMIGO2, APBB2, ATOX1, ATP5MJ, AURKA, AZGP1P1, BAG4, BCKDK, BCL10, C5, CASP1, CAT, CD84, CD86, CD8A, CENPS, CNPPD1, EIF2S2, EIF4E2, ERLIN1, GDI2,
GNAS, GOLGA2, HCG4, HEBP1, HLF, HLTF, HOXA11, IKBKB, LOXL1, LRPAP1, PAPPA2, PLEKHH3, PLP1, PLSCR2, PLSCR4, PLTP, PLXDC1, PODXL, PTK2B, RAB27A, REX1BD, RFX1, RNMT, RPL31, SH3BP5,
SLC22A5, SLC25A1, SLC29A1, SLC30A10, SLC38A7, SLC5A6, SNAPC3, SPPL2B, SQLE, SRC, SRGN, SYNGR3, TCF7, USP14

Down-regulated or lower (48):
ARID4B, ATAD2, ATP9A, BLTP2, CALCRL, CDK10, CEP164, CHCHD7, CLCNKB, DCAF6, DECR2, DOCK9, FBXO9, FZR1, GALR2, GNAT1, GNG5, H2BC8, HUNK, HUS1, ICAM3, IFFO1, IGFBP1, IL1R1, ITIH4,
KRAS, KRT31, LAG3, MAP2K2, MEIS3P1, MT1G, MTMR7, NBR1, NCR3, NPM1, NRSN2, NRTN, OR10J1, PPP1R17, PRDX4, RTN3, SCYL3, SHTN1, SMC1A, SPAG1, TBXA2R, TJAP1, VAMP1
